Organism: Homo sapiens
Source: Harmonizome dataset Carcinogenome Chemical Perturbation Carcinogenicity Signatures
Set type: small molecule perturbation
Association: gene-small molecule perturbation associations by differential expression of gene following small molecule perturbation
Measurement: gene expression by L1000 assay

Increased expression (160):
NUCB2, MTHFD2, GFPT1, AGR2, GLRX, PYCR1, ADO, SLC35B1, AARS1, ZW10, ST3GAL5, PHGDH, C2CD2, TRIB3, RPN1, PPP2R5E, PCK2, SLC1A4, LOC128125814, NLRP4, P4HA2, PSAT1, CNRIP1, GARS1, ACAA1,
WFS1, TMEM39A, ASNS, SLC2A10, SQSTM1, SSR4, SLC1A5, ATF4, TMEM214, GMPPA, SLC67A1, CARS1, PGM3, SLC3A2, TMED10, EDEM1, XPOT, ARCN1, NARS1, RBKS, UFM1, HERPUD1, PIGV, MANF, ERP29,
SHMT2, UGDH, HMGCL, SNX17, DNAJB9, EGR1, ATRAID, PJA2, GNAI2, EPRS1, HAX1, COPB1, ECH1, PRAF2, MMP24-AS1-EDEM2, LOXL1, NRBF2, TBC1D8B, ACOT8, TMEM260, IFRD1, VSIG2, SEC61A1, ZNF410, VIPAS39,
TRAPPC12, SARAF, CXCL2, SH3YL1, IBTK, SARS1, P3H1, CALU, FICD, ARF4, YARS1, AKR1A1, SLC7A11, SIL1, WIF1, HDLBP, CHPF, KDELR3, AKTIP, EEIG1, MLLT11, USO1, FNDC4, COPG1, TSTD1,
HADHB, MAGED1, ANXA6, BABAM2, PDIA6, IARS1, ABCB6, POLD4, SNX19, MORC4, DNAJC10, HMOX1, FOXO4, PIGP, SCCPDH, GLT8D1, MAGED2, ANKRA2, GABARAP, AKR1B10, STUB1, NUPR1, MOSPD2, USP48, SEC31A,
GOLGB1, SLC38A10, JTB, CZIB, PTPN6, NAT9, NPIPB5, MSTO1, MINDY1, RABAC1, DECR1, UFL1, FYN, GOLGA3, SSR2, YIF1A, MYDGF, SERP1, DHRS7, TSKU, EIF2D, PABPC1, TMED7, MSRA, SPG11,
KDELR1, PAAF1, UFC1, MAPKAPK2, SRPRB, HSP90B1, PKIG, TERF2IP, HSPA5, RCN1

Decreased expression (150):
PFN1 SGK1 CAB39 CRK CDC45 SMNDC1 DCK SNCA HS2ST1 DYNLT3 TUBB6 NCS1 ELAC2 CCT5 BACE2 MYBL2 NSMCE4A TRIP13 NUP153 CD320 VCPIP1 KRT14 UBE2G1 QSER1 TK1
WDR76 IL18 DEF8 LSM6 ADRM1 NUP93 LMTK2 RFC3 CTBP2 NUP85 MRPS17 HPS6 PLEKHF2 ICE1 STMN1 PPID POLE2 DNMT1 PCNA MED28 TMEM109 PFAS YJU2 HNRNPM MCM3
KIF18A PAFAH1B2 CHAF1A GINS3 TMEM132A MRPL44 ELOVL6 ADRB2 NUP160 ACTR3B KLK8 FFAR2 FBXO3 RBBP5 SAFB ASF1B MAP7D3 BASP1 AGL TGIF2 HEYL SOX18 CENPM HS6ST1 NRTN
DNAJA3 E4F1 CAPZA1 BCCIP IFIT3 TMEM177 GTF2A1 GFRA3 ADGRB1 FANCA LIFR PODXL2 PRR15L GJA8 WRAP53 HSPB1 MCMBP BTBD1 CCDC86 FAAP24 ZNF586 ABHD11 IREB2 CSTF2 MAP1S
B4GALT5 TCF20 ADAMDEC1 POLE3 CMKLR1 SMAD9 EXD3 CD81 TMEM160 SMAD6 HAT1 MGA CDC6 ERCC6L FEV TNIP3 MAP7D1 MAB21L1 ZNF318 THOC6 PDE7B STIMATE ZNF124 SOCS1 CCNA2
CDK2 S100A8 MRTO4 LOC124900193 RRP7A PCDHB13 RASIP1 S100A5 PPP2R3C WDR4 NCAPD2 EXOSC4 SLC52A1 MT2A WNT7B ARHGAP11A PPP4C DNTTIP2 ATAD3A SEMA3F OXSR1 FGF8 DSN1 A4GALT TBCCD1

Gene set: CRCGN017_MCF10A.WT.HP_24H:L21
cyclosporin-a 10.87 um perturbation at 24 h in MCF10A.WT.HP (Carcinogenome)
